Organism: Homo sapiens
Source: KnockTF
Method: differential expression after knockdown or knockout of a transcription factor or cofactor; direction is not given

Most changed genes, in the source's order (500):
ADRA1B, EREG, LUM, CLEC5A, KRT12, ZNF532, FOLH1B, QPCT, FSCN2, MCF2L2, SOX5, HSD11B2, GRIK4, SLITRK3, PLA2G2F, GABRD, GCNT2, GATA4, KIAA0087, ALX1, CXCL13, IL36R, FEZF2, SNCB, FGF3,
FRMPD1, VSX1, GNG13, INSL5, SSTR4, TCP10L3, AVP, LRP1B, TLR8, AGBL3, LGALS3, NTSR1, MYO10, GCGR, FHOD3, ALX3, NLGN4X, HOXD12, BMPR1B, TNFRSF10D, EN1, NPHS1, ASPA, COL19A1, CYP4F8,
UGT8, RAPSN, GPR171, ETV4, KLK15, RFX4, GBX2, TGFBI, KLF15, PTGDR, CACNG5, CRYBA2, ARNT2, AQP9, LYZ, GCG, MYO16, KCNJ16, FOXE3, H3C3, SAMD4B, CDCP1, CYP11B1, PCDH12, RFPL1S,
TPM3, CPLX3, EFCAB6, CYP2A7, FGF2, PTPRR, BANK1, GREM2, MGC2889, FCGR3B, P2RY1, PGR, DKKL1, PDE2A, ADGRG3, ACSM5, MNDA, PDZD2, CAV1, RIMS1, MIR622, GRID2, HP, LTB4R2, FAM163A,
COL4A4, SNCAIP, ZNF804A, IL7, LRRK1, VNN1, KIR2DL1, NOL4, SCEL, FETUB, RLBP1, NOX4, USH2A, NANOG, KCNJ10, CFB, SLC8A2, STAB2, SYT13, UGT2B4, VGLL3, TRHDE, HSPA6, AFP, SCN1A,
CDC42BPB, IL10, CCNP, S100G, KRTAP4-7, LMO3, COL9A3, WNT4, CEP15, SGCG, ZNF334, DIO1, CCN6, ZNF350, CDH16, SLC17A2, SEMA6C, MRAS, PPFIA2, DPEP1, SCGB1A1, PLP1, FGF6, CUEDC1, LOC1720,
HLA-DPB1, CAV3, GUCY2F, SCN7A, SAMD4A, SMPX, NGFR, KCNA5, SLC6A1, CYTL1, MAGEA11, CRYBA1, KCNJ6, SLC2A4, HS3ST3A1, CNTN2, DNAJC12, MPIG6B, TNNI1, LAMA3, IL17B, DSCR4, KCNA2, CYP11A1, CIDEA,
ALPK3, DCBLD2, DSG1, KRT37, LORICRIN, CHAD, TAAR5, EMP2, NPAS3, TRHR, ECE2, GMPR, WFDC1, TMEM143, MAGEA1, ASIP, SLC26A10P, NEUROG2, CD180, SHBG, MS4A12, LIN7A, EMILIN2, PLK2, ELF5,
GYS2, RGS20, H3-4, LYPD3, CDX4, DPYS, CTAG2, CTNNA2, S100B, ANKRD36BP2, MYH3, NPHP1, CDH5, CTLA4, PTGIR, DSC1, TAAR3P, CRYGA, FOXA1, ZFP37, HAO2, LRRN3, MSMB, PLCB4, SERPINA6,
TDO2, RHOBTB2, IL6R, DUOX2, EFNA2, TYROBP, LAG3, PAEP, KCNB2, WLS, NCF2, EPCIP, USP53, DLGAP2, ZEB2, LCN1, KLK14, PRPH2, MYL2, HHLA1, OR1D5, PLEKHA4, ART3, GHRH, DGKG,
NXPH3, CHD2, LILRA4, ZNF750, LGI1, SSTR1, INSM1, RFPL2, HOXB6, LIM2, HSPA1L, SERPINH1, RBPJL, LAMA1, SLC2A10, MPO, DAGLA, IL26, MEP1A, COL21A1, ATOH1, NCF4, ATP1A2, C6, FRZB,
ZIC4, KCNE1, ENDOU, DKK3, CRISP2, SEC14L3, SLC7A2, CFHR5, PRDM14, KRT15, ADARB2, CA3, GSTA3, GUCY1B2, MATK, LSP1, KRTAP5-9, PLG, H2BC15, CCDC87, H2AC15, TFCP2L1, HAPLN1, FUT5, G0S2,
ABCA8, BTG4, MMP20, PAX7, RIT2, RRAD, ADRA2B, GRIK2, HDC, PLSCR4, LRRC32, ISYNA1, OSBP2, CEACAM4, FGG, COLQ, GHSR, WIF1, PRDM16, LIF, ABCD2, CES1P1, BMP3, PAOX, KSR1,
H2BC17, STAP1, RAMP2, IL9, CSHL1, SLC13A4, TEX12, OLFML3, KCNK10, PDGFRL, VIP, SLC39A2, KIAA1614, PLCB2, PLA1A, KL, STMN2, TNNT2, NEUROD2, CA7, FCN3, TNNI2, HCRT, CALCB, BAIAP3,
ZG16, DRC11, ALDH2, HAVCR1, CLEC10A, USP49, CD5L, GNG12, C1orf115, ANKRD2, MYO3A, KCNQ3, MAP3K13, SLC28A2, CRIP2, MAML3, EPS8, PCDHGA8, PADI1, CYP4F12, PYCARD, ACOT9, DMP1, SLC22A8, SOX14,
IL17A, P2RX7, TEC, BTNL8, AZGP1P1, AHNAK2, SLC30A10, KIFC3, TCIM, PALMD, KIR3DL1, SLC7A10, TBCEL, OR2B2, ADAM30, FGF16, TPTE, RENBP, NPFF, EPHB1, LY6H, DLX6, CRYM, RASGRP3, DGKQ,
WHRN, H3C1, CCL27, CCDC198, NKX6-1, ZNF141, PMFBP1, LAMC2, JCAD, GPR39, TRPV4, GDF3, NCAM2, KCNK2, MS4A5, EEF1AKMT2, LDB2, ABCG5, LGSN, NHLH1, GPR15, DPEP2, PMS2P4, UPP1, VNN3P,
CD37, ZFR2, PTGFR, VIL1, EHF, PHACTR1, SYP, OSBPL7, SCN8A, CACNA2D1, HKDC1, HOXD10, NLRP2, ITGA2, CCK, RHCG, TUB, CYP2C8, H3C11, MMP7, FXYD1, PPP1R1A, GK2, ALX4, NDP,
NACC2, SGCE, ZMAT4, HTR3A, GFRA2, CCL24, CCL23, PNLIPRP2, PAPOLB, RPA4, ARC, SLC38A3, IL18R1, MMP2, ADAMTS6, DLX5, MYL3, NPBWR2, CLDN7, CFHR2, TULP2, P2RY2, DPYSL3, ITGA9, SPATA1,
SH3BP4, HMGCS2, VNN2, BMX, TMEM144, CDH13, GNMT, CSPG4, NRAP, HYAL4, HTR7P1, RND3, CCL25, ADAMTS3, EBI3, PLA2G4A, FOLR1, ZNF717, XCR1, ZFP2, CCL2, PVALB, CYP46A1, AGPAT4, HLA-DRA

Perturbed factor: SP3 (DataSet_01_290)
